CPC018 HT29 6H-trichostatin a-10.0
Homo sapiens, Enrichr library LINCS L1000 Chem Pert

Set type: genes differentially expressed after treatment with a drug or compound
Resource: https://clue.io/

Up-regulated or higher (190):
GULP1 CLEC4A AIRIM ANGPTL2 ALAS1 CALM1 IKBKE ATP6V1D DKK3 CLDN15 DNASE1L3 DST C1orf35 CD1B GTF2H3 MPIG6B CEP72 CTBP1 CDO1 SLC35F6 ANGPTL4 BEST2 HTR5A ACOX1 AKR1C2
NOTCH1 AKR1C3 GAB2 ASGR2 CRH ATXN2L KIT CDC20 CAPZB TAF9B TRIM2 APOC4 GNAI2 CELSR3 ZNF91 HERC6 CFH DGCR8 PKP3 CLEC16A NEU2 PROS1 CD2BP2 CA12 DECR2
IFT81 VWA7 ARHGAP11A ZNF821 ALOX15 C1QL1 HLA-E IGFBP1 LAMA3 REX1BD CDC16 MCOLN1 STX1A AKAP1 CCDC144A CPNE3 FZD7 H2AX COL18A1 RELB GNAQ ASCC3 CACYBP PTK2B RAB3GAP2
CCND3 ATP6V0E1 HMOX2 CREBL2 CTNNA1 CMPK1 CAT ANKRA2 ACAT2 DSG2 CPNE6 APAF1 DICER1 FBXO24 POGLUT2 CTSS FOXJ2 HIGD1B EIF3A FOXO4 ARL4C DHRS12 AKAP10 APOE LOC220594
GADD45A BAX ARTN ATAD2 CLCN7 ZNF586 IGHM IKBKB STK10 CCNA1 APBA1 ATF5 EPS8L1 EPOR GALC TJP1 ETV2 DMTN CYP1A2 TEDC2 GALR2 CPN2 RETREG2 COL1A1 CRISP1
BIRC2 CCT8 CCNA2 CA6 CACNA1D CAPN9 ARHGAP28 EMG1 CEP68 PACSIN3 CASQ2 DCLK1 ALDH1B1 GRK6 DDX42 ALDH7A1 CALM3 BCL7C AKAP9 CXCR6 ACTN2 CCND2 DAG1 ADH5 FGF8
RIPOR1 ENSA NSG2 KPLCE SDHAF3 BAP1 CLU C10orf95 GNAI3 CCKBR CDV3 DDX52 BNIP3 ISOC1 HSPH1 ABRAXAS2 GHR PAGR1 DNAH3 PLS1 JAG2 EPHA3 DNMT3L ZNF593 ZNF451
CACNA1F VCAM1 ITFG1 EDEM3 FAM182B ATP6V0A2 MELK FXR1 ADAM20 MIA2 ELK1 AURKB AOC3 CA14 KYAT3

Down-regulated or lower (149):
FAM149B1, ALX3, BRD3, CEP43, MST1R, ARID4B, CRTC3, VCAN, LOC100170939, FAM153A, TEX264, YRDC, DMAC2L, EPHA3, CD209, FGA, FGFR2, CEP57, GPR137, RAC2, HLA-DRA, RECK, RPAP1, FKBP1A, FLJ13224,
EPHA4, PUM2, NUDT21, CYP2A7P1, FBXO42, CALML5, NRAS, BCR, CDKN1C, CYP4A11, AK4, JADE2, LPGAT1, STAT5B, SLF2, ASGR1, CRIM1, NUS1P3, EXOSC4, BECN1, NRP2, CACNA1G, EIF4A1, TCF3, CDC42EP2,
CDV3, HMG20B, LILRB3, TUBB6, CMKLR1, DPP6, IFNA2, GABRR2, NIPSNAP1, CRYZ, AASDHPPT, HAVCR1, SLC25A46, EXOSC2, CDX1, TMCO1, COL4A6, CDK5RAP3, ABHD17A, IQSEC3, PSMD10, BAZ2A, PCM1, ALCAM, CSPG5,
DCAF8, FBXO28, BBIP1, ADM, GAPDH, KHDC4, BMP4, PRR15L, PRDM13, TNPO2, DTNA, TSPAN3, DSP, PPP1CA, CASP3, METRN, AVPI1, DRC4, FBN1, AIP, KCND3, VPS72, SH3BP5, NOC2L, ATP2C1,
RFX5, CTNND1, BAHCC1, MYO1F, GDI2, GUF1, CHD3, EPO, ACKR1, DBP, CISD1, EIF2B1, HFE, ADD3, SMNDC1, CD6, UBE3C, HSD17B11, CROCC, LINC01565, CRY2, DSCC1, NUSAP1, HR44, JMJD6,
AUH, ELAVL1, CYP3A4, COX5B, TCERG1, CCNB2, COL6A1, AKTIP, DDIT4, ACTR2, CBX3, FAM171A1, ARHGAP25, HINT1, DAXX, METTL4, ELK4, FHL1, CHN2, ARSJ, IL16, BFSP1, ATP5MG, ADAM12
